transfection with siRNA targeting metastasis suppressor CDH11 GSE53668 mcf7:246
Homo sapiens, Enrichr library MCF7 Perturbations from GEO

Study: GSE53668
Set type: genes differentially expressed in MCF7 cells after a perturbation
Resource: http://www.ncbi.nlm.nih.gov/geo/

Up-regulated or higher (452):
ABCE1, ABRACL, ACKR3, ACSL3, ACTL6A, AMD1, AMZ2, ANLN, ANP32A, ANXA2, ANXA3, ANXA7, AP2M1, AP3S1, APEX1, APPBP2, AQP3, ARL6IP1, ARPC1B, ASAH1, ATP1B1, ATP2B1, ATP5F1E, ATP5ME, ATP5MJ,
ATP6V0D1, ATXN7L3B, AZIN1, B2M, BAG3, BAMBI, BASP1, BAZ1A, BCAS2, BCAS3, BEX3, BLOC1S2, BOD1, BRK1, BTBD1, BZW1, BZW2, C12orf75, C17orf58, C1QBP, CAPZA1, CAPZA2, CBX3, CCNB1, CCNB1IP1,
CCNC, CCNG1, CD164, CD24, CDIPT, CDK4, CDKN1B, CEACAM6, CEBPB, CENPK, CEP55, CETN2, CHCHD1, CHCHD3, CHMP2B, CIAO2A, CMC1, CMPK1, CMTR2, CNBP, CNIH1, COPS3, COX7B, COXFA4, CPNE3,
CREG1, CSNK2B, CSRP1, CTSL, CUTA, CYC1, CYP1B1, CYP51A1, DBF4, DCAF13, DCPH1, DDIT4, DDX21, DEK, DHFR, DHX40, DLD, DNAJB11, DPM1, DSTN, DYNLL1, EBNA1BP2, EEF1D, EEF2, EEIG2,
EFR3A, EID1, EIF1AX, EIF1B, EIF2A, EIF2S3, EIF3CL, EIF3E, EIF3M, EIF4A3, EIF4G2, EIF4H, ELOC, EMC2, ENO1, ENOPH1, ERH, ETFA, FAM220A, FBL, FMR1, FTH1, FTH1P5, FUT8, FZD6,
GALNT7, GARS1, GAS5, GCLM, GCSHP5, GDE1, GDI2, GMFB, GNG10, GOLPH3, GPX4, GTF2H3, GTPBP4, H2AC6, HACD2, HARS1, HDGFL3, HIF1A, HIGD2A, HIKESHI, HLTF, HNRNPA1L2, HNRNPC, HNRNPF, HNRNPR,
HNRNPUL1, HSP90AB1, HSPE1, IARS1, IER2, IER3, IER5, ISCU, ISOC1, JPT1, JUP, KCTD3, KDELR2, KIF5B, KLF10, KPNA2, KPNB1, KRT10, KRT80, KTN1, LAMTOR1, LAPTM4B, LASP1, LGALS1, LOC100506847,
LOC728825, LOXL1, LSM5, LXN, LYSET, MAD2L1, MAL2, MANSC1, MAPK6, MARCKSL1, MCM6, ME1, MEST, METRNL, MFSD1, MGAT4B, MGST1, MICU2, MIF, MIR21, MIR4435-2HG, MITD1, MMADHC, MOB1A, MORF4,
MPLKIP, MRGBP, MRPL24, MRPL3, MRPL32, MRPL33, MRPL36, MRPL49, MRPL50, MRPS21, MRPS23, MRPS24, MSMB, MSMO1, MT-CO3, MT1HL1, MT2A, MTCH1, MTHFD2, MTPN, MYO1B, NAA20, NAA50, NACA4P, NAF1,
NAP1L1, NARS1, NCOA4, NDUFA1, NDUFA3, NDUFA5, NDUFB11, NDUFB9, NDUFC1, NECAB1, NEDD8, NELFCD, NET1, NHERF1, NHP2, NIP7, NME1, NOL11, NOP10, NOP58, NOSIP, NPTN, NPY1R, NQO1, NRAS,
NRIP1, NTAQ1, NUCLEOLIN, ODC1, OLA1, OSTC, OTUD6B, PABPC3, PABPC4, PARD6B, PCNA, PCNP, PDCL3P4, PDIA6, PDLIM1, PEDS1-UBE2V1, PFDN4, PFN1, PGAM1, PHB1, PHB2, PHLDA2, PLK2, PNMA1, PNPT1,
POLE3, POLR2J, POMP, PPA1, PPP1CB, PPP1CC, PPT1, PRDX1, PRDX5, PRMT6, PRR13, PSMA1, PSMA4, PSMA6, PSMB3, PSMC6, PSMD12, PSMG1, PSMG2, PTMAP5, PTP4A1, PTP4A2, PTTG1IP, PUM1, RAB10,
RAB6C, RAD21, RAP2C, RASGRP1, RCN2, RHOA, RHPN2, RND3, RNF11, RNF114, RNF138, RNF149, ROBO1, RPA3, RPL19, RPL22L1, RPL26, RPL3, RPL36, RPL36AL, RPL4, RPL8, RPN1, RPP40, RPS14P3,
RPS25, RPS26, RPS27A, RPS27L, RPS6KB1, RPS8, RPS9, RSL24D1, RTN4, RUVBL1, S100A10, S100A11, S100P, SCOC, SDCBP, SEC23A, SEC23B, SEC61G, SELENOF, SEMA3C, SERBP1, SERINC1, SETP4, SH3BGRL, SHLD2,
SLC25A32, SLC25A43, SLC25A6, SLC3A2, SLC7A5, SMAP1, SMG1P5, SMIM15, SMN2, SNHG16, SNHG19, SNHG29, SNHG8, SNRPE, SNRPF, SNX3, SNX5, SNX6, SOD1, SPCS1, SPIN1, SPTSSA, SPTSSB, SRP19, SRSF11,
SSB, SSR1, SSR2, SSR4, STARD7, STIP1, STK39, SUCLA2, SULF2, SUMO4, TAF7, TARS1, TATDN1, TCEAL1, TCERG1, THAP12, THOC7, TIMCC, TJP1, TM9SF2, TMA16, TMA7, TMBIM6, TMED2, TMED7,
TMEM123, TMEM14B, TMEM14C, TMEM258, TMEM64, TMX1, TOMM20, TOMM7, TOP2B, TPBG, TPD52, TPRKB, TRAM1, TRIM16, TSPYL4, TWF1, TXN, TXNDC9, UBA2, UBB, UBE2A, UBE2E3, UBE4A, UBL3, UBQLN1,
UBR7, UNG, USP32, USP32P2, USP8, VAMP7, VAMP8, VASP, WASHC5, WDR45B, WDR82, WSB2, WWP1, XPOT, YBX3, YIF1A, YME1L1, YWHAG, YWHAZ, ZDHHC20, ZFAND1, ZFAS1, ZHX1, ZNF146, ZNF217,
ZNG1F, ZNHIT1

Down-regulated or lower (148):
- ACTB (actin beta)
- ACTG1 (actin gamma 1)
- AGR2 (anterior gradient 2, protein disulphide isomerase family member)
- AGR3 (anterior gradient 3, protein disulphide isomerase family member)
- ARPC1A (actin related protein 2/3 complex subunit 1A)
- ARPC3 (actin related protein 2/3 complex subunit 3)
- ATP5MG (ATP synthase membrane subunit g)
- CA2 (carbonic anhydrase 2)
- CBX1 (chromobox 1)
- CD63 (CD63 molecule)
- CDH1 (cadherin 1)
- CDK1 (cyclin dependent kinase 1)
- CDK2AP1 (cyclin dependent kinase 2 associated protein 1)
- CDKN3 (cyclin dependent kinase inhibitor 3)
- CHCHD2 (coiled-coil-helix-coiled-coil-helix domain containing 2)
- CKS2 (CDC28 protein kinase regulatory subunit 2)
- COX6C (cytochrome c oxidase subunit 6C)
- COX7C (cytochrome c oxidase subunit 7C)
- DCAF6 (DDB1 and CUL4 associated factor 6)
- DDX5 (DEAD-box helicase 5)
- DKK1 (dickkopf Wnt signaling pathway inhibitor 1)
- DSP (desmoplakin)
- DYNLT3 (dynein light chain Tctex-type 3)
- EEF1A1 (eukaryotic translation elongation factor 1 alpha 1)
- EEF1A1P9 (eukaryotic translation elongation factor 1 alpha 1 pseudogene 9)
- EEF1G (eukaryotic translation elongation factor 1 gamma)
- EIF4A1 (eukaryotic translation initiation factor 4A1)
- FBP1 (fructose-bisphosphatase 1)
- FEN1 (flap structure-specific endonuclease 1)
- GAPDH (glyceraldehyde-3-phosphate dehydrogenase)
- GLRX2 (glutaredoxin 2)
- GNAS (GNAS complex locus)
- H2AC19 (H2A clustered histone 19)
- H2AJ (H2A.J histone)
- H2AZ1 (H2A.Z variant histone 1)
- H3-3B (H3.3 histone B)
- H3P6 (H3 histone pseudogene 6)
- H4C3 (H4 clustered histone 3)
- HMGB2 (high mobility group box 2)
- HMGN1 (high mobility group nucleosome binding domain 1)
- HMGN2 (high mobility group nucleosomal binding domain 2)
- HNRNPA1P10 (heterogeneous nuclear ribonucleoprotein A1 pseudogene 10)
- HSP90AA1 (heat shock protein 90 alpha family class A member 1)
- HSPB1 (heat shock protein family B (small) member 1)
- HSPD1 (heat shock protein family D (Hsp60) member 1)
- HUWE1 (HECT, UBA and WWE domain containing E3 ubiquitin protein ligase 1)
- ID1 (inhibitor of DNA binding 1)
- ID2 (inhibitor of DNA binding 2)
- KARS1 (lysyl-tRNA synthetase 1)
- KIF20A (kinesin family member 20A)
- KRT18 (keratin 18)
- KRT19 (keratin 19)
- KRT8 (keratin 8)
- LOC100507328
- LPCAT1 (lysophosphatidylcholine acyltransferase 1)
- MALAT1 (metastasis associated lung adenocarcinoma transcript 1)
- MCM2 (minichromosome maintenance complex component 2)
- MRFAP1 (Morf4 family associated protein 1)
- MT-CO1 (mitochondrially encoded cytochrome c oxidase I)
- MT-CO2 (mitochondrially encoded cytochrome c oxidase II)
- MT-ND2 (mitochondrially encoded NADH dehydrogenase 2)
- MT-ND3 (mitochondrially encoded NADH dehydrogenase 3)
- MT-ND4 (mitochondrially encoded NADH dehydrogenase 4)
- MYL12A (myosin light chain 12A)
- MYL12B (myosin light chain 12B)
- MYL6 (myosin light chain 6)
- MYO5C (myosin VC)
- NBPF10 (NBPF member 10)
- NDUFAB1 (NADH:ubiquinone oxidoreductase subunit AB1)
- NDUFB1 (NADH:ubiquinone oxidoreductase subunit B1)
- NICOL1 (NELL2 interacting cell ontogeny regulator 1)
- NPM1 (nucleophosmin 1)
- NRCAM (neuronal cell adhesion molecule)
- PCLAF (PCNA clamp associated factor)
- POLR2G (RNA polymerase II subunit G)
- POLR3K (RNA polymerase III subunit K)
- PPIA (peptidylprolyl isomerase A)
- PRC1 (protein regulator of cytokinesis 1)
- PSMB6 (proteasome 20S subunit beta 6)
- PSMD6 (proteasome 26S subunit, non-ATPase 6)
- PTMA (prothymosin alpha)
- RHOBTB3 (Rho related BTB domain containing 3)
- RNASEH2A (ribonuclease H2 subunit A)
- RPL12 (ribosomal protein L12)
- RPL13AP6 (ribosomal protein L13a pseudogene 6)
- RPL15 (ribosomal protein L15)
- RPL23A (ribosomal protein L23a)
- RPL24 (ribosomal protein L24)
- RPL27 (ribosomal protein L27)
- RPL30 (ribosomal protein L30)
- RPL32 (ribosomal protein L32)
- RPL34 (ribosomal protein L34)
- RPL35 (ribosomal protein L35)
- RPL36A (ribosomal protein L36a)
- RPL37A (ribosomal protein L37a)
- RPL39 (ribosomal protein L39)
- RPL41 (ribosomal protein L41)
- RPL6 (ribosomal protein L6)
- RPL9 (ribosomal protein L9)
- RPLP0 (ribosomal protein lateral stalk subunit P0)
- RPLP0P6 (ribosomal protein lateral stalk subunit P0 pseudogene 6)
- RPLP1 (ribosomal protein lateral stalk subunit P1)
- RPP21 (ribonuclease P subunit p21)
- RPS13 (ribosomal protein S13)
- RPS14 (ribosomal protein S14)
- RPS15 (ribosomal protein S15)
- RPS15A (ribosomal protein S15a)
- RPS16 (ribosomal protein S16)
- RPS17 (ribosomal protein S17)
- RPS18 (ribosomal protein S18)
- RPS2 (ribosomal protein S2)
- RPS20 (ribosomal protein S20)
- RPS21 (ribosomal protein S21)
- RPS23 (ribosomal protein S23)
- RPS24 (ribosomal protein S24)
- RPS27 (ribosomal protein S27)
- RPS3A (ribosomal protein S3A)
- RPS4X (ribosomal protein S4 X-linked)
- RPS6 (ribosomal protein S6)
- RPS7 (ribosomal protein S7)
- RPSA (ribosomal protein SA)
- RRM2 (ribonucleotide reductase regulatory subunit M2)
- SEC13 (SEC13 homolog, nuclear pore and COPII component)
- SEC61B (SEC61 translocon subunit beta)
- SELENOW (selenoprotein W)
- SET (SET nuclear proto-oncogene)
- SFXN2 (sideroflexin 2)
- SLC25A5 (solute carrier family 25 member 5)
- SLC39A6 (solute carrier family 39 member 6)
- SLIRP (SRA stem-loop interacting RNA binding protein)
- SMIM14 (small integral membrane protein 14)
- SNRPG (small nuclear ribonucleoprotein polypeptide G)
- SRP9 (signal recognition particle 9)
- TCEAL3 (transcription elongation factor A like 3)
- TFF1 (trefoil factor 1)
- TMEM14A (transmembrane protein 14A)
- TMSB4X (thymosin beta 4 X-linked)
- TPD52L1 (TPD52 like 1)
- TPT1 (tumor protein, translationally-controlled 1)
- TRIM37 (tripartite motif containing 37)
- TUBA1B (tubulin alpha 1b)
- TUBA1C (tubulin alpha 1c)
- TUBB (tubulin beta class I)
- TUBB3 (tubulin beta 3 class III)
- TUBB4B (tubulin beta 4B class IVb)
- UBA52 (ubiquitin A-52 residue ribosomal protein fusion product 1)
- UBC (ubiquitin C)
- ZWINT (ZW10 interacting kinetochore protein)
